# SRPRB

Organism: Homo sapiens
Source: Harmonizome dataset CM4AI KOLF21J CRISPRi Gene Perturbation Atlas
Set type: gene perturbation
Association: gene-gene perturbation associations by differential expression of gene A following perturbation of gene B
Measurement: gene expression by RNA-seq

signal recognition particle receptor, B subunit. The protein encoded by this gene has similarity to mouse protein which is a subunit of the signal recognition particle receptor (SR). This subunit is a transmembrane GTPase belonging to the GTPase superfamily. It anchors alpha subunit, a peripheral membrane GTPase, to the ER membrane. SR is required for the cotranslational targeting of both secretory and membrane proteins to the ER membrane. [provided by RefSeq, Jul 2008] (NCBI Entrez Gene Database, 58477)

Increased expression (274):
BTC, ABCG4, GSG1, SNPH, RDH12, NLRP10, OR1L6, TMEM71, RGPD1, TTLL9, CRIP1, DPPA3, GGTA1, CORO1C, NECTIN4, CELA3A, MBLAC1, TNK1, SYNPO2L, GRXCR2, SH2D5, SHC2, AADACL3, SIGLEC1, ASB16,
LGR6, GNRH2, TLR5, SMIM41, NPY, DGKG, OLFML2A, FGF9, BTBD19, SCIN, TMEM184A, NEUROD2, ASCL2, EPHB3, SLC10A4, LRRC63, B3GNT8, TRPC5OS, LGALS9, TNFSF9, ITIH2, PRR29, H4C1, IL18R1, FAM9B,
UPP2, TRAF3IP3, BTK, KRT86, NOXA1, VCX3A, PP2D1, ALG10B, PGLYRP1, CELA2A, S100G, CCR4, PRR4, SCN7A, SLC9A2, ASIC4, ABCB11, POM121L2, MLN, TMPRSS3, IFIT1B, MASP2, DOK7, SEMA4F, TSPAN8,
PLN, TBC1D9, BEST2, RUNX3, OVOL3, TMPRSS11E, ZNF285, ABCC9, AGTR1, CFAP74, AKAP14, SCGN, PSPN, FBXL8, LIPH, ALOX15, KLHL34, ADGRG3, GOLGA6L10, TNS1-AS1, FAM178B, FCGR2A, CD48, PCDHB14, REG4,
OR2A7, HHEX, PLCXD3, SLC22A16, TXNDC8, LYG2, RAMACL, RASGRP3, KCNN4, ANKS4B, LOC124903233, SPMIP3, EGR3, KLK5, FIMP1, NOTCH2NLB, FAM209B, CCDC27, APBB3, BTNL8, AQP3, HOGA1, RHEX, CAMK2A, PRM1,
TREH, PAGE4, CD248, GABRR2, UTS2R, TF, ABI3, LRRN4, TTC24, ADRA2B, MB, GOLGA8H, GOLGA8M, GOLGA8R, LRRC26, GALNTL5, EXD1, ZNF658, EFCC1, ZNF750, NLRC3, B4GALNT2, VWF, TPTE2, OTOP1,
GPR62, DUSP13B, FAT2, PAH, ART4, GSTT2B, SGSH, CMPK2, LIMS2, RAB3IL1, OR13A1, PRSS55, REEP1, FLACC1, TERB1, ALAS2, SLITRK3, PIK3C2G, FGL1, TGM2, SLC34A2, TBXT, TRPM2, KCNJ13, VCAM1,
RTL5, RPS21-DT, DEFB131B, CEBPA, PCDHGB4, FNDC8, PEAK3, IQCN, BCL6B, SMKR1, OPRK1, ZNF365, RGS11, ZNF502, UGT3A1, SPSB1, TEPSIN, HSP90AB1, DSP, FGF14, NECAB1, NFE2L1, EXOG, CTU1, CELA2B,
RPLP2, MPZL1, PSTK, H3C1, NTAQ1, ARMCX5, PPP1R12B, RPL37, MIPEP, CDH15, COL9A3, CLBA1, ABI3BP, NLRP12, VPS37D, ASIC1, SPATA12, TMEM175, LRRC4, UBXN11, TMC1, MAGEE1, GXYLT2, SELENOK, MRPL4,
PPIL2, CKAP2, TTC1, NOP10, HMGCS1, KIAA0319L, LYRM2, FBXW11, MTRR, ZFP91, PCLAF, ATF1, SFR1, TEFM, DYNC1H1, LIPA, ITGA6, HSF2, ETS2, CDC42SE2, DDX25, CTNNA2, ANKRD46, AMMECR1, RETREG3,
HSP90AA1, PDZD4, EIF3C, KDM4B, QRSL1, DUSP28, EIF3M, ATR, ARFRP1, NEK1, FAM162B, FBXO43, NEK5, SRRD, ADGRL3, CDCA4, DDX20, SLC7A11, ZNF805, RPS28, HAUS5, NBEAL2, UMAD1, DNAJC19

Decreased expression (131):
TMEM63C, ZBTB22, FBXL3, SLC6A9, RAB30, PEX6, ERAP1, ENOX1, CLK2, ATP2A3, TMEM132A, AGPAT3, RIC8A, F8, SFMBT2, GPD1L, RANBP6, TAF1C, ADCK2, PDE5A, MOGAT1, RGPD6, PDE6G, STOML1, ADH4,
TMEM233, KISS1R, GRM2, ACADS, MMRN2, ICAM4, ENGASE, ZNF230, SAMD14, SYT15, HSPA12B, FKBP6, NIBAN3, CPHXL2, BBOF1, CFAP418, CLDN20, RPL39L, MANSC4, CDKN2D, PLXDC1, NBPF14, RAB9B, MAPRE3, OVGP1,
RPL19, STPG4, ADAM21, B3GAT1, MXRA5, LPAR6, AVIL, FASN, SPTBN5, ADAM8, ANKRD63, RABGGTA, AOC3, TMEM255B, UPK1A, GDPGP1, C4orf33, ACSS1, FAM151A, C1orf105, NLRC5, HDAC10, TSPAN17, DYRK1B, HYI,
PIGG, ZNF684, ZBTB17, SMAD5, RAP1GAP2, PURA, PLP2, SLC25A35, TPRG1L, PKD2L2, ARHGEF3, MTA2, RAB27A, HCFC2, AGRN, LIFR, TRMT6, SLC12A4, PRELID2, ORAI1, SDCBP2, ASAH2B, ZNF862, IGSF8, PPIB,
LTV1, ZNF235, RAB33A, JAK3, SCML1, PRRG2, MT1F, MMS19, BASP1, PTPN14, SPOCK3, TNFRSF10D, TMEM126B, NUP98, NRG1, CENATAC, TTC39B, NUP58, SLC23A2, RAD54L, SRD5A3, TERF2, EIF3I, RANGAP1, CHD7,
CAVIN4, PRKG1, ADAMTS17, PDE4C, ZNF266, ARHGEF5
